CPC019 MCF7 24H-BRD-K89451433-10.0
Homo sapiens, Enrichr library LINCS L1000 Chem Pert

Set type: genes differentially expressed after treatment with a drug or compound
Resource: https://clue.io/

Up-regulated or higher (94):
AAK1, ABHD2, ABI2, ABI3BP, ADARB1, ADCYAP1, ADH5, AK2, AKR1C3, AKT3, ALMS1, ALOX5AP, AMZ2, ANAPC5, AP1S1, APOE, ARID4B, ASAP3, ASCL1, ASPH, ATP6V0A1, BBX, BHLHE40, BLK, BMAL1,
BMP7, BNIP3, BRD3OS, CACYBP, CASKIN2, CASP10, CCDC144A, CCNA2, CD163, CD3E, CDC20, CDC5L, CDH6, CEBPB, CENPN, CFH, CHRNA2, CLN5, CNDP2, COLGALT2, CRYZ, CYP2R1, DCK, DECR2, DEFB1,
DENR, DKK3, DNAH3, DPT, DSG2, DUSP22, DYRK1B, EIF4B, EPN2, ESR1, FBXO24, FGFR4, GAPDH, GBE1, GFPT1, GHR, GTPBP8, GYG2, H2BC21, HDGFL3, HNRNPH2, IGF1R, ISYNA1, KCNJ5, MARS1,
NAXD, NOTCH1, OPRM1, PARM1, PECR, PLS1, PMM2, PSORS1C2, RAB5C, RELB, RNF19A, SLC26A1, SNX6, TATDN2, TM4SF1, YME1L1, ZNF132, ZNF783, ZNHIT2

Down-regulated or lower (27):
ADAM5 ANKRD2 APC2 ASGR1 ATAD3A ATP2B2 BUB1B DAXX DBN1 DUSP4 EED ENPP1 ERBB2 FXYD3 GFI1B GMIP GUCY1A2 IL1B IRF5 NIBAN1 NQO2 RPS6 STAT5B TFDP1 TGFBR2
TRAM2 TUBB6
